Gene set: AS3MT
Species: Homo sapiens
Database: Harmonizome dataset CM4AI KOLF21J CRISPRi Gene Perturbation Atlas
Description: arsenite methyltransferase. AS3MT catalyzes the transfer of a methyl group from S-adenosyl-L-methionine (AdoMet) to trivalent arsenical and may play a role in arsenic metabolism (Lin et al., 2002 [PubMed 11790780]).[supplied by OMIM, Mar 2008] (NCBI Entrez Gene Database, 57412)
Set type: gene perturbation
Association: gene-gene perturbation associations by differential expression of gene A following perturbation of gene B
Measurement: gene expression by RNA-seq

Increased expression (230):
CNTF, LSMEM1, PITX2, C19orf38, SIAH3, TMIGD2, OAZ3, TM4SF20, SERPINE1, CBLN3, RAI2, NPPB, CYP26C1, FAM3D, CDC20B, MS4A15, CIP2A, SPN, TMC3, OXGR1, RAD9B, SGCG, GAD2, GSTT2, TBX18,
RRAD, NUDT18, IGFL3, CA1, RASGRF1, COL20A1, LY86, SNAI2, NMUR2, MS4A4E, CCDC83, SGPP2, TMEM191B, TCP11, CCDC39, OCM2, TMEM217, DYNC2H1, ADAMTSL2, FAM216B, CYP4F12, ALDH16A1, SP7, PRDM10, KCNMB1,
TAS2R1, GABRA4, SP5, KCNJ8, FOXR1, LAX1, LAPTM5, DRC11L, UNC93A, ROPN1B, HTRA4, KRT86, GTF2IRD1, MYPN, SPATA22, LY6K, MLANA, OTOF, LORICRIN, CBLIF, EXOC1L, FAM240A, KIF1C-AS1, C1orf232, H2BK1,
MINDY4B, CFAP276, CFAP107, GARIN5B, MROH5, LTK, SCRT1, NR1I3, DAO, CCR6, PTGDR2, IRF5, RAB44, SLC22A11, P2RY2, IL5, DRAXIN, PLCB1, SOAT2, MOV10L1, PMP22, PTH, IL1R2, NR0B1, CLDN22,
MYOC, ESR1, WEE2, FOXE3, HBE1, SAMD7, A3GALT2, CALR3, ART4, PCDHGB5, APOD, SLC38A3, P2RY13, PHOSPHO1, SMIM22, OR9Q1, HTR2C, CMTM5, ZMYND15, LHX5, LRRC19, SPATA9, ASB4, C16orf78, SERPINA6,
GOLGA6B, IL19, TBC1D10C, RNASE11, KLF9, CDHR4, NANOGNB, TEKT5, TEX19, CXCR4, AQP8, CDRT15L2, TEX12, ZNF596, BCL2L10, GHR, FOXP3, PTPN7, AGBL4, SYNE3, C10orf105, ADRA1B, SLX1A, FKBP1C, CNGB1,
OR10G3, PF4V1, GOLGA8R, PHACTR3, PHOX2A, NLRP3, NLRP9, CLEC2B, SLC28A1, KCNA5, CDH22, RASA4, PRRX1, PSG8, RNF222, CYP2C19, AQP1, IL25, PRR15L, CD80, LAMB3, GALNT15, PATE2, GGN, PLA2G4C,
MICALL2, SCAND1, GNMT, KYNU, SERPINE3, PSMA5, SWAP70, FAM241B, CSAG3, DAPL1, RABL2B, EIF3B, DLG5, SLC24A2, LGALS9, SMIM17, EFNB3, MBNL1, FAM222B, APCDD1, PEF1, ZMYM2, LEMD2, RALGPS2, PGLS,
RPE, ZMYND19, ATF7, ZNF76, TINCR, EGLN1, GNA13, XKR8, BLTP1, ZNF235, HOOK3, ARL8B, TIMM13, PNKP, KCTD1, RNF11, ARHGEF5, SPICP3, SUPT3H, IDUA, GPR19, TFAP2E, CYP2C8, OAF, ADGRG2,
RBFOX1, LMNB1, SAMD4A, MPC2, PGCKA1

Decreased expression (133):
- RIBC1 (RIB43A domain with coiled-coils 1)
- CCDC85A (coiled-coil domain containing 85A)
- ZSCAN22 (zinc finger and SCAN domain containing 22)
- PI15 (peptidase inhibitor 15)
- TMEM233 (transmembrane protein 233)
- USP35 (ubiquitin specific peptidase 35)
- MLIP (muscular LMNA interacting protein)
- NLRC3 (NLR family CARD domain containing 3)
- RBM48 (RNA binding motif protein 48)
- MAGED4 (MAGE family member D4)
- IZUMO1 (izumo sperm-oocyte fusion 1)
- TMEM229B (transmembrane protein 229B)
- AMBP (alpha-1-microglobulin/bikunin precursor)
- PRR18 (proline rich 18)
- RPA4 (replication protein A4)
- G0S2 (G0/G1 switch 2)
- MINPP1 (multiple inositol-polyphosphate phosphatase 1)
- WDR5B (WD repeat domain 5B)
- DBN1 (drebrin 1)
- TP53TG5 (TP53 target 5)
- KLLN (killin, p53 regulated DNA replication inhibitor)
- WAS (WASP actin nucleation promoting factor)
- AOC1 (amine oxidase copper containing 1)
- IGFL4 (IGF like family member 4)
- CD177 (CD177 molecule)
- RBM44 (RNA binding motif protein 44)
- UTS2B (urotensin 2B)
- CTXN2 (cortexin 2)
- CPNE8-AS1 (CPNE8 antisense RNA 1)
- ABI3BP (ABI family member 3 binding protein)
- CRKL (CRK like proto-oncogene, adaptor protein)
- PYGO1 (pygopus family PHD finger 1)
- HFE (homeostatic iron regulator)
- PAPOLB (poly(A) polymerase beta)
- IRF2-DT (IRF2 divergent transcript)
- RUBCN (rubicon autophagy regulator)
- C11orf42 (chromosome 11 open reading frame 42)
- ETV3L (ETS variant transcription factor 3 like)
- TRHR (thyrotropin releasing hormone receptor)
- VSTM1 (V-set and transmembrane domain containing 1)
- ROPN1 (rhophilin associated tail protein 1)
- CATSPERT (catsper channel auxiliary subunit tau)
- LSMEM2 (leucine rich single-pass membrane protein 2)
- TRPA1 (transient receptor potential cation channel subfamily A member 1)
- SRCIN1 (SRC kinase signaling inhibitor 1)
- SLC38A6 (solute carrier family 38 member 6)
- CFAP52 (cilia and flagella associated protein 52)
- ZSWIM1 (zinc finger SWIM-type containing 1)
- CORT (cortistatin)
- IFI16 (interferon gamma inducible protein 16)
- IL11RA (interleukin 11 receptor subunit alpha)
- OOEP (oocyte expressed protein)
- MIF4GD (MIF4G domain containing)
- TAPBPL (TAP binding protein like)
- TCIRG1 (T cell immune regulator 1, ATPase H+ transporting V0 subunit a3)
- CLDN23 (claudin 23)
- KCNK17 (potassium two pore domain channel subfamily K member 17)
- AS3MT (arsenite methyltransferase)
- HAS2 (hyaluronan synthase 2)
- SYNCRIP (synaptotagmin binding cytoplasmic RNA interacting protein)
- EIF5 (eukaryotic translation initiation factor 5)
- SCARA3 (scavenger receptor class A member 3)
- LUC7L (LUC7 like)
- NUP42 (nucleoporin 42)
- CNBP (CCHC-type zinc finger nucleic acid binding protein)
- CMYA5 (cardiomyopathy associated 5)
- NAPG (NSF attachment protein gamma)
- JAM2 (junctional adhesion molecule 2)
- ZNF326 (zinc finger protein 326)
- SPR (sepiapterin reductase)
- CDK16 (cyclin dependent kinase 16)
- PPP1R14B (protein phosphatase 1 regulatory inhibitor subunit 14B)
- MARCHF2 (membrane associated ring-CH-type finger 2)
- ITGB4 (integrin subunit beta 4)
- PDIA6 (protein disulfide isomerase family A member 6)
- MESD (mesoderm development LRP chaperone)
- FAM53B (family with sequence similarity 53 member B)
- TUFM (Tu translation elongation factor, mitochondrial)
- CTBP1 (C-terminal binding protein 1)
- SLC2A11 (solute carrier family 2 member 11)
- SLC61A1 (solute carrier family 61 member 1)
- CTIF (cap binding complex dependent translation initiation factor)
- LRRCC1 (leucine rich repeat and coiled-coil centrosomal protein 1)
- ANXA9 (annexin A9)
- RNASE4 (ribonuclease A family member 4)
- P2RY11 (purinergic receptor P2Y11)
- IKZF3 (IKAROS family zinc finger 3)
- SSC5D (scavenger receptor cysteine rich family member with 5 domains)
- ZNF232 (zinc finger protein 232)
- PRMT6 (protein arginine methyltransferase 6)
- MBNL2 (muscleblind like splicing regulator 2)
- STEAP1B (STEAP family member 1B)
- TMEM255B (transmembrane protein 255B)
- LARP7 (La ribonucleoprotein 7, transcriptional regulator)
- GPR137B (G protein-coupled receptor 137B)
- BAX (BCL2 associated X, apoptosis regulator)
- CTU2 (cytosolic thiouridylase subunit 2)
- ORMDL1 (ORMDL sphingolipid biosynthesis regulator 1)
- NAT9 (N-acetyltransferase 9)
- SCO1 (synthesis of cytochrome C oxidase 1)
- NECAB2 (N-terminal EF-hand calcium binding protein 2)
- SEPTIN11 (septin 11)
- LARP4 (La ribonucleoprotein 4)
- FST (follistatin)
- ZNF25 (zinc finger protein 25)
- TRAPPC4 (trafficking protein particle complex subunit 4)
- NFYA (nuclear transcription factor Y subunit alpha)
- RTCB (RNA 2',3'-cyclic phosphate and 5'-OH ligase)
- PRCD (photoreceptor disc component)
- GRHL3 (grainyhead like transcription factor 3)
- KLK13 (kallikrein related peptidase 13)
- SSR1 (signal sequence receptor subunit 1)
- SPIB (Spi-B transcription factor)
- RCAN1 (regulator of calcineurin 1)
- SLC25A20 (solute carrier family 25 member 20)
- LRPAP1 (LDL receptor related protein associated protein 1)
- PPFIA3 (PPFI scaffold protein A3)
- ABCC2 (ATP binding cassette subfamily C member 2)
- CKS2 (CDC28 protein kinase regulatory subunit 2)
- ZNF480 (zinc finger protein 480)
- AIF1 (allograft inflammatory factor 1)
- CCDC85B (coiled-coil domain containing 85B)
- PWP1 (PWP1 homolog, endonuclein)
- ARMC1 (armadillo repeat containing 1)
- ZNF277 (zinc finger protein 277)
- UBE3B (ubiquitin protein ligase E3B)
- NCKAP5L (NCK associated protein 5 like)
- ZNF621 (zinc finger protein 621)
- HIC2 (HIC ZBTB transcriptional repressor 2)
- MMD2 (monocyte to macrophage differentiation associated 2)
- IPMK (inositol polyphosphate multikinase)
- SMC1B (structural maintenance of chromosomes 1B)
- CA2 (carbonic anhydrase 2)
